Organism: Homo sapiens
Source: Harmonizome dataset PerturbAtlas Signatures of Differentially Expressed Genes for Gene Perturbations
Set type: gene perturbation
Association: gene-gene perturbation associations by differential expression of gene A following perturbation of gene B
Measurement: gene expression by RNA-seq

Increased expression (100):
TUBA1C, OR2I1, THUMPD1, PGF, COA1, FSIP1, ST3GAL6, LHX4, GNPTAB, RYR3, ACSM1, ITGB1BP1, NFE2L3, KRR1, SGPP2, SLC24A5, PCSK7, KRTAP5-9, FAM228B, CTNS, REX1BD, PSMA3, NRG4, SPATA7, COBLL1,
LAMTOR4, CD37, GPM6B, AKAP19, PAQR3, FAS, SFT2D3, TTN, PRKRA, LDLRAD2, FSIP2, ZNF337, CLDN20, PTPRB, ANKH, ASB16, STRADB, CBR4, LAMA2, USP34, DHRS1, RGL4, CENPP, NID2, TIAM2,
CDC42SE1, ADAMTSL4, UQCC2, ANKDD1A, ZNF394, IKBKG, ZNF397, SPDYE6, PDAP1, PRIMPOL, CHAC2, XRCC3, TSSK6, ZNF124, ZNF562, SRPX2, FRMD4A, PLK5, GGCX, SP100, FBXL2, ZNF850, CCDC39, MARCHF1, MADCAM1,
ETFRF1, WRAP53, ZHX3, ASMTL, CCSAP, ATP5MF, MEGF11, MUC6, RBPMS, CCDC146, NUDCD2, SLTM, MFSD11, SPG11, AFG3L2, SRP19, ICMT, CRBN, TRABD2A, CHRNA7, POLR2L, SLC66A3, BNIP3, MCM9, PKD2L2

Decreased expression (100):
HCN3, C17orf100, CGREF1, SCD, TFPI, F3, PCYT1A, H1-0, CRIP3, SERPINA12, APOH, FABP1, DDB1, LRRC47, ACSBG1, NEDD4L, UFSP2, TRAPPC4, GPC3, HEPACAM, FBF1, CYREN, LTB4R2, AHSG, SHLD2,
ENO1, MMACHC, RPL7, RPS14, TPT1, PEG3, ATP5F1E, DNAJC16, CROCC2, IGSF3, ACSF2, WBP1L, CFAP74, AMBP, IQCE, S100A13, DBH, PNCK, USP37, C6orf47, KAZN, LRRC75A, CCDC152, AFF4, PLOD2,
BBOF1, CYB561A3, PTMS, A2M, RPL11, NPM1, ARHGEF39, NDRG2, RPL3, CANX, SERPINE1, RPL9, IGFBP1, SPTLC2, CSNK1D, SCTR, SLC25A35, TNFRSF25, PEG10, CCNK, BEST1, LRRC3, PTPRN, HPD, ZFAND2B,
NEU4, TNS1, ACADSB, COA3, MIEN1, CLU, GAPDH, EIF4B, DCTD, OBSL1, MALSU1, ABHD1, PKM, SH3D19, PANK2, ANP32B, DIPK1B, RPL13A, APOA2, AFP, SCAND1, TAF9B, DNMT3L, SSR1, PRSS23

Gene list: Perturb_8139_KD_IGF2BP3_SRP013565
KD perturbation targeting IGF2BP3 in hepatoblastoma cell HepG2 cell line (Study accession: SRP013565) (PerturbAtlas)
